Organism: Homo sapiens
Source: Enrichr library LINCS L1000 Chem Pert
Set type: genes differentially expressed after treatment with a drug or compound
Resource: https://clue.io/

Up-regulated or higher (87):
- AAK1 (AP2 associated kinase 1)
- ABCA5 (ATP binding cassette subfamily A member 5)
- ABCC6 (ATP binding cassette subfamily C member 6)
- ABCC8 (ATP binding cassette subfamily C member 8)
- ABI3BP (ABI family member 3 binding protein)
- ACTB (actin beta)
- ADAM23 (ADAM metallopeptidase domain 23)
- AKR1C1 (aldo-keto reductase family 1 member C1)
- ALDH3A2 (aldehyde dehydrogenase 3 family member A2)
- ALG8 (ALG8 alpha-1,3-glucosyltransferase)
- ALPK3 (alpha kinase 3)
- AMOT (angiomotin)
- ANGPT2 (angiopoietin 2)
- ANK1 (ankyrin 1)
- API5 (apoptosis inhibitor 5)
- APOC1 (apolipoprotein C1)
- APOC4 (apolipoprotein C4)
- APOE (apolipoprotein E)
- ARHGEF6 (Rac/Cdc42 guanine nucleotide exchange factor 6)
- ARID1A (AT-rich interaction domain 1A)
- ASAP1 (ArfGAP with SH3 domain, ankyrin repeat and PH domain 1)
- ATN1 (atrophin 1)
- ATP2B1 (ATPase plasma membrane Ca2+ transporting 1)
- BAZ2A (bromodomain adjacent to zinc finger domain 2A)
- BCAT2 (branched chain amino acid transaminase 2)
- BID (BH3 interacting domain death agonist)
- BRCA2 (BRCA2 DNA repair associated)
- CAMSAP1 (calmodulin regulated spectrin associated protein 1)
- CASP1 (caspase 1)
- CCDC22 (CCC complex scaffolding subunit CCDC22)
- CCND2 (cyclin D2)
- CD84 (CD84 molecule)
- CEP104 (centrosomal protein 104)
- CIAO3 (cytosolic iron-sulfur assembly component 3)
- CIB2 (calcium and integrin binding family member 2)
- CLPX (caseinolytic mitochondrial matrix peptidase chaperone subunit X)
- CORO1A (coronin 1A)
- CRY2 (cryptochrome circadian regulator 2)
- CSHL1 (chorionic somatomammotropin hormone like 1)
- CTRB2 (chymotrypsinogen B2)
- CYP3A43 (cytochrome P450 family 3 subfamily A member 43)
- DECR2 (2,4-dienoyl-CoA reductase 2)
- DLG3 (discs large MAGUK scaffold protein 3)
- DLGAP2 (DLG associated protein 2)
- DPY19L2P2 (DPY19L2 pseudogene 2)
- DPYSL4 (dihydropyrimidinase like 4)
- DTL (denticleless E3 ubiquitin protein ligase adapter)
- DTNB (dystrobrevin beta)
- EHD1 (EH domain containing 1)
- EI24 (EI24 autophagy associated transmembrane protein)
- ELAVL1 (ELAV like RNA binding protein 1)
- ELF5 (E74 like ETS transcription factor 5)
- FAM234B (family with sequence similarity 234 member B)
- FZR1 (fizzy and cell division cycle 20 related 1)
- GTF2E2 (general transcription factor IIE subunit 2)
- GYG2 (glycogenin 2)
- HIC2 (HIC ZBTB transcriptional repressor 2)
- HSPH1 (heat shock protein family H (Hsp110) member 1)
- IFNA2 (interferon alpha 2)
- IGHM (immunoglobulin heavy constant mu)
- IL6ST (interleukin 6 cytokine family signal transducer)
- IMPG1 (interphotoreceptor matrix proteoglycan 1)
- ITGB6 (integrin subunit beta 6)
- IVD (isovaleryl-CoA dehydrogenase)
- KARS1 (lysyl-tRNA synthetase 1)
- KRT38 (keratin 38)
- LAP3 (leucine aminopeptidase 3)
- NPPB (natriuretic peptide B)
- NR0B1 (nuclear receptor subfamily 0 group B member 1)
- NUP188 (nucleoporin 188)
- PNP (purine nucleoside phosphorylase)
- PPFIBP1 (PPFIB scaffold protein 1)
- PPP1R3D (protein phosphatase 1 regulatory subunit 3D)
- PPP2R5D (protein phosphatase 2 regulatory subunit B'delta)
- PSMG1 (proteasome assembly chaperone 1)
- PTPRC (protein tyrosine phosphatase receptor type C)
- RAD50 (RAD50 double strand break repair protein)
- SLC25A16 (solute carrier family 25 member 16)
- SLC35A1 (solute carrier family 35 member A1)
- SMC1A (structural maintenance of chromosomes 1A)
- ST3GAL5 (ST3 beta-galactoside alpha-2,3-sialyltransferase 5)
- SYNGR3 (synaptogyrin 3)
- TAF1A (TATA-box binding protein associated factor, RNA polymerase I subunit A)
- TCERG1 (transcription elongation regulator 1)
- TM4SF1 (transmembrane 4 L six family member 1)
- TRIM13 (tripartite motif containing 13)
- ZKSCAN5 (zinc finger with KRAB and SCAN domains 5)

Down-regulated or lower (71):
- ABHD2 (abhydrolase domain containing 2, acylglycerol lipase)
- ADD3 (adducin 3)
- AKT1 (AKT serine/threonine kinase 1)
- ALDH6A1 (aldehyde dehydrogenase 6 family member A1)
- ALDH9A1 (aldehyde dehydrogenase 9 family member A1)
- ALDOA (aldolase, fructose-bisphosphate A)
- AP3D1 (adaptor related protein complex 3 subunit delta 1)
- APEH (acylaminoacyl-peptide hydrolase)
- ATOX1 (antioxidant 1 copper chaperone)
- BMAL1 (basic helix-loop-helix ARNT like 1)
- CACNG4 (calcium voltage-gated channel auxiliary subunit gamma 4)
- CACNG5 (calcium voltage-gated channel auxiliary subunit gamma 5)
- CALM1 (calmodulin 1)
- CD3E (CD3 epsilon subunit of T-cell receptor complex)
- CD6 (CD6 molecule)
- CDC25A (cell division cycle 25A)
- CDKN2D (cyclin dependent kinase inhibitor 2D)
- CLEC1B (C-type lectin domain family 1 member B)
- CLPP (caseinolytic mitochondrial matrix peptidase proteolytic subunit)
- COCH (cochlin)
- COLGALT2 (collagen beta(1-O)galactosyltransferase 2)
- CTRL (chymotrypsin like)
- DAXX (death domain associated protein)
- DCAF6 (DDB1 and CUL4 associated factor 6)
- DICER1 (dicer 1, ribonuclease III)
- DUSP26 (dual specificity phosphatase 26)
- EFCAB14 (EF-hand calcium binding domain 14)
- EFR3B (EFR3 homolog B)
- ERG28 (ergosterol biosynthesis 28 homolog)
- GM2A (ganglioside GM2 activator)
- GNG5 (G protein subunit gamma 5)
- GRM4 (glutamate metabotropic receptor 4)
- HAVCR1 (hepatitis A virus cellular receptor 1)
- HNRNPH2 (heterogeneous nuclear ribonucleoprotein H2)
- HNRNPH3 (heterogeneous nuclear ribonucleoprotein H3)
- JPT2 (Jupiter microtubule associated homolog 2)
- KCNG1 (potassium voltage-gated channel modifier subfamily G member 1)
- KRT10 (keratin 10)
- LYRM1 (LYR motif containing 1)
- MYC (MYC proto-oncogene, bHLH transcription factor)
- MYL9 (myosin light chain 9)
- NCK2 (NCK adaptor protein 2)
- OGT (O-linked N-acetylglucosamine (GlcNAc) transferase)
- PCM1 (pericentriolar material 1)
- PDE4DIP (phosphodiesterase 4D interacting protein)
- PLXNA1 (plexin A1)
- RAB11FIP2 (RAB11 family interacting protein 2)
- RPL18 (ribosomal protein L18)
- RPS6 (ribosomal protein S6)
- SH3BP5 (SH3 domain binding protein 5)
- SIKE1 (suppressor of IKBKE 1)
- SLC22A1 (solute carrier family 22 member 1)
- SNX13 (sorting nexin 13)
- STAT5B (signal transducer and activator of transcription 5B)
- TGFB1 (transforming growth factor beta 1)
- TIMM17B (translocase of inner mitochondrial membrane 17B)
- UTP25 (UTP25 small subunit processome component)
- YRDC (yrdC N6-threonylcarbamoyltransferase domain containing)
- ZBTB24 (zinc finger and BTB domain containing 24)
- ZNF783 (zinc finger protein 783)
- ZNF787 (zinc finger protein 787)
- ZNF79 (zinc finger protein 79)
- ZNF821 (zinc finger protein 821)
- ZNF83 (zinc finger protein 83)
- ZNHIT2 (zinc finger HIT-type containing 2)
- ZNHIT3 (zinc finger HIT-type containing 3)
- ZNHIT6 (zinc finger HIT-type containing 6)
- ZSCAN12 (zinc finger and SCAN domain containing 12)
- ZSCAN16 (zinc finger and SCAN domain containing 16)
- ZYX (zyxin)
- ZZEF1 (zinc finger ZZ-type and EF-hand domain containing 1)

Set: CPC014 ASC 24H-BRD-K50387473-10.0
